# Bone Marrow Evi1-Overexpressing Leukemia GSE147736 1

Organism: Mus musculus
Source: Enrichr library RNAseq Automatic GEO Signatures Mouse
Set type: genes differentially expressed between conditions of a GEO RNA-seq study

Up-regulated or higher (250):
Alas1, Nxpe5, Kcnip3, Apoe, Thy1, Uba7, Ccdc125, Ankrd22, Col4a2, Oas2, Rarg, Igsf6, Msrb1, Sort1, Hnmt, Dstn, Itih5, Treml2, Large2, Tmem38b, Abca13, Tmx4, Actn1, Samd9l, Chpt1,
Plekhh2, Pvrig, Hp, Pglyrp2, Cdkn1c, Lima1, Ms4a4c, Rigi, Rflnb, Prss57, Glis3, Flnb, Lbp, Lmo1, Aldh4a1, Ncf1, Gda, Skint3, Vwf, Nat8l, Gapt, Pik3r5, Ptpn6, Mtus1, Rpl9-ps4,
Aph1b, Timp2, Rnf144b, Pstpip2, Atp6v1a, Slc66a2, Ffar2, C1ra, Inpp5j, Cd63, Clec12a, Trim30a, Slc4a8, Glrx, Trim34a, Samhd1, Ncoa4, Faah, Hbb-bs, Dennd2d, Trp53inp1, Itgam, Dhx58, Nlrp12, Mocos,
Rab11fip4, Oas1g, Prtn3, Mecom, B4galnt1, Inf2, Itm2b, Slc48a1, Dmxl2, Epx, Tfec, Pkd2, Mov10, Sh3bp1, Fbp1, Mmp19, C1rl, Mgst2, Ly6a, Plp2, Rp2, Trim30b, Plcb2, Rab5b, Nrg4,
Ddx60, Arsb, Acp3, Cd84, Sytl1, Ptpru, Adam11, Lta4h, AC149090.1, Hsd11b1, Il17rb, Mansc1, Hacd4, Mcfd2, Bpifc, Scd2, C2cd4b, Clec4a2, Slc6a12, Fgl2, Ldhb, Hk3, Cacna1b, Hba-a2, Slc22a15,
Krt7, Ifitm3, Pygl, Olfm1, B4galt6, Epha7, Nbeal2, Npy, Scd3, Lyst, Apobr, Ms4a6b, Aoah, Enpp5, Bank1, Rab32, Padi4, Trim12c, Pxylp1, Clec4b2, Eml5, Gpr160, Fcer2a, Zbtb7b, Gm7887,
Sorl1, Mrc1, Gsr, Efcab14, Mgl2, Scnn1a, Zfp710, Svip, Tacstd2, Adgrb1, Agrn, Tgfbi, Gria3, Mrgpra2b, Tmem178, Cxcr2, Ctsb, Ndrg2, Prom1, Itga6, C3, Pik3c2b, S100a9, Tbkbp1, Gca,
F11r, Oasl2, Adss1, S100a8, Megf9, Hsdl2, Dio2, Ikbke, Gpr157, Fcsk, Mgst1, Sgms2, Dlg4, Pam, Cracr2b, Abcd2, Mgll, Cnn2, Pglyrp1, Traf3ip3, Pnkp, Oas3, Napsa, Ankrd28, Tmsb4x,
Mrgpra2a, Fhip1b, Aatk, Dtx3l, Capn13, Tnfsf13, Evi2b, Gpx3, Mmp28, Smpdl3a, Rapgef3, Prkcb, Ptpn18, Hbb-bt, Pak1, Gdpd2, Lyz2, Rab11fip3, Ecm1, Phyh, Ppm1m, Neu1, Chit1, Gsn, Hvcn1,
Col4a1, Ebi3, Tmem50b, Sqor, Ifit1bl1, F5, Rab27a, Sun2, Nrxn1, S100a11, Irgm2, C1galt1c1, Mxi1, Zfp467, St3gal2, Tbc1d2, Glt1d1, Nhsl2, Ptgs1, Man2b1, Plxnd1, Grina, Spint2, Gyg1, Tapbp

Down-regulated or lower (250):
5031439G07Rik, Abca9, Abcc2, Acsl4, Acss1, Adam15, Adgrg3, Adgrl4, Ahctf1, Ank, Anxa3, Arap2, Arhgap10, Arhgap32, Arhgef12, Arhgef3, Ass1, Atp6v0a1, Atp8b2, Bach2, Bcat1, Bcl2, Bin1, Btla, C1qtnf6,
Calcrl, Camk1d, Camk2d, Capn2, Ccl4, Ccr2, Cd163, Cd164, Cd180, Cd244a, Cd302, Cd34, Cd37, Cd69, Cds1, Cenpv, Ces5a, Cluh, Cmtm3, Cnn3, Cnr2, Cotl1, Cox6a2, Cpa3, Cplx2,
Crip2, Csf2rb, Csrp3, Cst7, Ctla2a, Cttn, Dmwd, Dntt, Dpysl2, Drc7, Dtl, Dusp6, Dyrk3, Efcc1, Egr1, Egr2, Emid1, Emilin2, Eml4, Emp1, Enpep, Entrep3, Erdr1x, Etv5, Evl,
Eya1, F2r, Fam234b, Fcgr3, Flt3, Gfra2, Gm10654, Gm28635, Gm9923, Gng10, Golm1, Got2, Gpc3, H2-DMa, H2-Ob, H2ac14-ps, H3c10, Hdc, Hectd2, Heyl, Hk2, Hoxb2, Hs6st1, Ier3, Ifi209,
Ifitm1, Igfbp4, Igll1, Igsf8, Il12a, Il17ra, Il31ra, Il6st, Iqgap2, Itga2b, Itgal, Itpr2, Ivns1abp, Jun, Jund, Kcne3, Kcng1, Kctd12, Kif26b, Klf11, Klhdc2, Lgals9, Lmna, Lpcat2, Lrrc8c,
Map3k6, Map7d1, Mdga1, Hgf, Mex3b, Mfhas1, Mgat4a, Mgat5, Mical3, Mknk1, Mllt6, Mtcl2, Mtss1, Mybl2, Mylk3, Nfkbia, Nlrc3, Nop58, Nucleolin, Oaf, Odc1, Pafah1b3, Pbx3, Pcdh7, Pced1b,
Pdgfrb, Pdlim1, Pdzph1, Phf14, Plcg1, Plek, Plgrkt, Plxnb2, Pou2af1, Ppfia4, Ppic, Ppp1r15a, Prdm5, Prkca, Prmt9, Pros1, Prr5, Prss34, Prss50, Ptbp2, Ptger4, Tns1, Rab4a, Rag1, Rap2a,
Rasa3, Rasal1, Rasal3, Rgs1, Ripor1, Rpl18-ps1, Rrp12, Runx2, S100a10, S1pr1, S1pr3, Samd14, Scamp5, Selenop, Sema4c, Septin9, Serpinf1, Sh2b2, Sh3glb1, Slamf6, Slamf7, Slc12a4, Slc16a10, Slc20a1, Slc22a3,
Slc24a3, Slc28a2, Slc28a2b, Slc29a1, Slc43a3, Slc45a3, Slc7a5, Slc9a7, Slc9a9, Slco3a1, Spry1, Spry2, St14, Stx3, Syde2, Syne3, Sytl4, Tap2, Tceal8, Tcerg1, Tcf4, Tcf7l2, Tespa1, Tex30, Tfpi,
Tgfb1, Ticam2, Tiparp, Tmcc2, Tmem184c, Tmprss3, Tnf, Tnfaip3, Tnik, Tns3, Trem1, Trib2, Trio, Tspan13, Ttyh2, Ubash3a, Uck2, Usp11, Vpreb3, Wdhd1, Zfp1003, Zfp367, Zfp708, Znrf3, Zwint

Study: GSE147736
